Organism: Homo sapiens
Source: Enrichr library LINCS L1000 Chem Pert
Set type: genes differentially expressed after treatment with a drug or compound
Resource: https://clue.io/

Up-regulated or higher (60):
- CTNNAL1 (catenin alpha like 1)
- ATP2A3 (ATPase sarcoplasmic/endoplasmic reticulum Ca2+ transporting 3)
- VIPAS39 (VPS33B interacting protein, apical-basolateral polarity regulator, spe-39 homolog)
- KCNK5 (potassium two pore domain channel subfamily K member 5)
- AOX1 (aldehyde oxidase 1)
- HMGA2 (high mobility group AT-hook 2)
- NRIP3 (nuclear receptor interacting protein 3)
- NPAS1 (neuronal PAS domain protein 1)
- YIPF1 (Yip1 domain family member 1)
- TXNRD1 (thioredoxin reductase 1)
- HMBS (hydroxymethylbilane synthase)
- PRPF18 (pre-mRNA processing factor 18)
- NPRL3 (NPR3 like, GATOR1 complex subunit)
- ITGA2B (integrin subunit alpha 2b)
- IL16 (interleukin 16)
- P2RY13 (purinergic receptor P2Y13)
- NR0B1 (nuclear receptor subfamily 0 group B member 1)
- RACGAP1 (Rac GTPase activating protein 1)
- PPP2R5A (protein phosphatase 2 regulatory subunit B'alpha)
- CRBN (cereblon)
- SMYD3 (SET and MYND domain containing 3)
- KRIT1 (KRIT1 ankyrin repeat containing)
- FAM234B (family with sequence similarity 234 member B)
- DPF2 (double PHD fingers 2)
- CACNA1I (calcium voltage-gated channel subunit alpha1 I)
- ESR1 (estrogen receptor 1)
- NPR2 (natriuretic peptide receptor 2)
- ATP6V0C (ATPase H+ transporting V0 subunit c)
- TAPBPL (TAP binding protein like)
- OAS1 (2'-5'-oligoadenylate synthetase 1)
- ITPR1 (inositol 1,4,5-trisphosphate receptor type 1)
- KNG1 (kininogen 1)
- ADRA1A (adrenoceptor alpha 1A)
- LOC145678
- NR0B2 (nuclear receptor subfamily 0 group B member 2)
- KAZN (kazrin, periplakin interacting protein)
- IFI44L (interferon induced protein 44 like)
- TNK2 (tyrosine kinase non receptor 2)
- ABCA1 (ATP binding cassette subfamily A member 1)
- OSBPL7 (oxysterol binding protein like 7)
- IVD (isovaleryl-CoA dehydrogenase)
- CLCNKB (chloride voltage-gated channel Kb)
- ATN1 (atrophin 1)
- CNOT8 (CCR4-NOT transcription complex subunit 8)
- AKAP13 (A-kinase anchoring protein 13)
- PPIA (peptidylprolyl isomerase A)
- SNX11 (sorting nexin 11)
- APEH (acylaminoacyl-peptide hydrolase)
- ARHGAP12 (Rho GTPase activating protein 12)
- CDC42 (cell division cycle 42)
- ZNF493 (zinc finger protein 493)
- YRDC (yrdC N6-threonylcarbamoyltransferase domain containing)
- CNOT3 (CCR4-NOT transcription complex subunit 3)
- INTS9 (integrator complex subunit 9)
- MAB21L1 (mab-21 like 1)
- NPHP4 (nephrocystin 4)
- PLEKHH3 (pleckstrin homology, MyTH4 and FERM domain containing H3)
- OGT (O-linked N-acetylglucosamine (GlcNAc) transferase)
- MOG (myelin oligodendrocyte glycoprotein)
- TBPL1 (TATA-box binding protein like 1)

Down-regulated or lower (39):
- ABCF3 (ATP binding cassette subfamily F member 3)
- ARID1A (AT-rich interaction domain 1A)
- ATF4 (activating transcription factor 4)
- ATG3 (autophagy related 3)
- BABAM2 (BRISC and BRCA1 A complex member 2)
- CACNB1 (calcium voltage-gated channel auxiliary subunit beta 1)
- CD24 (CD24 molecule)
- CDC23 (cell division cycle 23)
- CEACAM5 (CEA cell adhesion molecule 5)
- CELSR3 (cadherin EGF LAG seven-pass G-type receptor 3)
- CEP83 (centrosomal protein 83)
- CLDN7 (claudin 7)
- CPS1-IT1 (CPS1 intronic transcript 1)
- CREBBP (CREB binding lysine acetyltransferase)
- CUL5 (cullin 5)
- CXCR3 (C-X-C motif chemokine receptor 3)
- DEPDC5 (DEP domain containing 5, GATOR1 subcomplex subunit)
- EIF1AX (eukaryotic translation initiation factor 1A X-linked)
- FAM163A (family with sequence similarity 163 member A)
- FXR1 (FMR1 autosomal homolog 1)
- GABRA2 (gamma-aminobutyric acid type A receptor subunit alpha2)
- GATA3 (GATA binding protein 3)
- GREM2 (gremlin 2, DAN family BMP antagonist)
- HEBP2 (heme binding protein 2)
- IDH2 (isocitrate dehydrogenase (NADP(+)) 2)
- LOC220594
- MAGEB2 (MAGE family member B2)
- NALF2 (NALCN channel auxiliary factor 2)
- PLEKHJ1 (pleckstrin homology domain containing J1)
- POLR1HASP (POLR1H antisense, pseudogene)
- RPP38 (ribonuclease P/MRP subunit p38)
- TRMT5 (tRNA methyltransferase 5)
- ZNF839 (zinc finger protein 839)
- ZNF84 (zinc finger protein 84)
- ZNRF4 (zinc and ring finger 4)
- ZP2 (zona pellucida glycoprotein 2)
- ZPBP (zona pellucida binding protein)
- ZSCAN12 (zinc finger and SCAN domain containing 12)
- ZYX (zyxin)

Gene set: CPC004 HA1E 24H-mephentermine sulfate-10.0
